Trap-101
Homo sapiens, Enrichr library LINCS L1000 Chem Pert Consensus Sigs

Set type: genes differentially expressed after treatment with a drug or compound
Resource: https://maayanlab.cloud/sigcom-lincs/#/Download

Up-regulated or higher (245):
AADAC, ABCC4, ACO2, ACP5, ACTN1, ADA, ADCY1, ADO, AEBP1, AGTR1, ALDH1A2, AMIGO2, ANXA1, ANXA4, AREG, ARL2BP, ARNT2, ASPN, ATF3, ATP8A1, B4GALT3, BEX4, BMP7, CALB1, CALML5,
CCNB1, CCNH, CD200, CD36, CD44, CDC25B, CEACAM5, CHAC1, CITED2, CLCA2, CLEC11A, COL10A1, COL11A1, COL15A1, COL6A1, COL6A2, COL6A3, CRISP3, CTSK, CTSO, CYCS, CYP1B1, CYTIP, DCN, DCTD,
DEGS1, DGKZ, DIDO1, DNAJA3, DNMT1, DOCK10, DOP1B, DPYSL3, DUSP5, E2F2, ECM1, ECM2, EEF1A2, EFHD1, EGR2, ELF1, ELP5, EML3, ENPEP, ERAP1, F12, F5, FBXO11, FGFR2, FILIP1L,
FIS1, FMO1, FRMD4B, FXYD2, FXYD5, G3BP1, GAS1, GDF15, GPR18, GPR183, GREM1, GSDME, GSPT2, GUCY1A1, HBD, HEPH, HIPK1, HIRA, HMGCS1, HOXB2, HOXC6, HSPA2, HSPA4, HSPA8, IARS2,
IER5, IGFBP2, INHBA, INSM1, IPO13, ISYNA1, JAG1, JOSD1, KCNN2, KCNS3, KDM5D, KLF11, KLF2, KLK6, KLK8, KMO, KRT81, LAPTM4B, LBP, LGALS3BP, LMNB1, LRRC15, LY6E, MAGED1, MAL,
MAP3K5, MAP7, MFAP5, MICAL2, MID1IP1, MLPH, MMP11, MMP13, MMP19, MPO, MPRIP, MYB, MYRF, NELL2, NID1, NID2, NME3, NNMT, NOTCH3, NPY, NPY1R, NR4A2, NT5E, NTS, NUSAP1,
NVL, OPN3, P4HTM, PAPSS2, PDZK1IP1, PFKM, PI4KA, PIEZO1, PIK3CA, PLAC8, PLAT, PLCL1, PLCXD1, PLK2, PLP2, PNMA1, POMZP3, PRAME, PRCC, PRKAR2B, PRKCA, PROM1, PTGER3, PTGIS, PTK2,
PTP4A3, QPCT, QPRT, RABEP2, RAI14, RAP2B, RGCC, RGS2, RGS5, RNF144A, RRM2, S100A6, S100A7, S100A8, S100A9, S100P, SCAF4, SCGB1D2, SCYL3, SELL, SERINC5, SERPINE2, SFRP1, SFRP4, SH2B3,
SH3YL1, SHOX2, SLC11A2, SLC25A5, SLC39A14, SLC3A1, SMG7, SPON1, SPON2, SRC, TAL1, TFRC, THBS2, THBS3, TM4SF4, TMEM123, TMEM158, TMEM204, TMEM268, TNFRSF11B, TNFRSF21, TNFSF4, TPST2, TRIB2, TRIB3,
TRIM14, TRPV2, TSPYL5, TST, UBE2A, UBQLN2, VCAM1, VCAN, VIM, VNN1, VPS28, WT1, XBP1, XYLT1, ZEB2, ZFP36L2, ZNF217, ZNF281, ZNF318, ZW10

Down-regulated or lower (249):
TACC2, LIMK2, MT1HL1, BPIFA1, EFNA1, MT1X, SEC14L2, MMP12, WWTR1, MFAP2, GDPD5, OSMR, RAD51C, RASSF4, GSTT1, SCNN1A, LRP4, PGC, SNX7, BMP5, EIF5A, TMEM176A, CHODL, PLOD2, FERMT1,
FAM13A, SLC34A2, COL4A5, ZC2HC1A, ELF5, MYL6B, HSD11B1, ACOT9, UGP2, EDN3, CDH3, ANGPTL4, SELENBP1, FCER1G, OLFM4, HOPX, RNF167, NPC2, IL2RB, PXDC1, TMEM100, FOXC1, ARMCX2, TMEM47, MT1E,
SEMA3A, CTBS, ST3GAL5, SEMA3F, FKBP5, SYBU, PEG10, TRIM24, ORM1, TXNDC9, TXNL1, LPCAT1, CCND2, ABCD3, PRF1, CDKN1B, GALNT1, MT1H, CSRP2, WDTC1, ABCA1, MYO5C, RBBP8, ALDH3A2, BCL6,
IPO7, JAG2, PDCD4, OPHN1, PAAF1, SDC2, WIF1, WASHC4, NR1D2, CDK5RAP3, MT2A, PECR, EPHB2, SERPINA1, PADI2, ADGRL2, PDHX, KRT17, ECHDC2, DOCK4, MORN1, ROBO1, BARD1, SLC39A8, MT1G,
BLNK, HP, ALDH2, SELENOP, TUT7, C1QA, KLHL21, GLUL, SIX1, ACTC1, FBN2, ZIC1, KRT15, NCAM1, SLPI, KCTD14, NPRL2, TMEM176B, VSIG4, SCGB1A1, SLC38A1, COL9A2, CADM1, ACAT2, KDM5A,
PLEKHB1, C1QB, CCL4, RMND1, CD59, RNF43, FBXO2, AUTS2, MAP2K6, STOM, TRPS1, NEDD4L, NAV2, RYR1, ME2, SFTPA2, CHKA, PAK1, COL9A3, LAPTM5, APIP, PRDX2, FPR1, ATP6V0E2, ODAM,
ELAVL1, CACNA2D2, CREBL2, ANOS1, ACKR3, S100A2, PGF, CD163, RBBP4, FAM107A, TUBB2B, SFTPB, BCAS1, MT1F, CXCL14, TCIM, NEBL, NECTIN3, LYN, MBD2, PDLIM4, IFITM1, PTN, CAPN6, TMT1A,
GGH, BMPR1A, GNLY, RCN2, MKNK2, HAMP, NEFH, PLBD1, DACH1, SLC16A3, TXNIP, PSMD10, CLTC, KRT14, DCPH1, DMD, NRCAM, MET, GZMA, NFIB, AGAP1, VAV3, CXADR, GSTA4, LMAN1,
FNDC3B, IDO1, REG1A, LMO3, LTF, FABP7, PLA2G2A, GZMH, CPD, ADH1C, TSPAN13, CYP4B1, CP, SRSF1, KLF9, RBP1, GRN, KHDRBS3, PLIN2, CHI3L1, KLF5, KRT7, MECOM, ENOPH1, S100A11,
CXCL9, F3, PGGHG, SFTPC, FCGBP, A2M, DBP, NPC1, SERPINA3, SCPEP1, CTSH, CD14, CRLF1, WFDC2, UGGT2, KRT5, PER3, APOC2, TF, CDHR1, CA12, MDFIC, CXCL13, CD8A
